Organism: Homo sapiens
Source: Enrichr library Gene Perturbations from GEO
Set type: genes differentially expressed after knockdown, knockout, mutation or overexpression of the named gene
Resource: http://www.ncbi.nlm.nih.gov/geo/

Up-regulated or higher (365):
ABCA1, ABCC3, ABCD1, ABHD10, ACTBL2, ADAM19, ADAMTS14, ADIRF, AHNAK2, AHSA2P, ALDH3B1, ALS2CL, ANGPT2, ANKRD1, ANKRD20A1, ANKRD20A8P, ANO1, ANTXR2, ANXA3, AOAH, AOPEP, APOBEC3C, APOBEC3D, APOBEC3F, APOBEC3G,
ARHGAP42, ARL4C, ARL4D, ARSA, ARSG, ATOX1, ATXN7L1, AXIN2, B3GALT1, BAMBI, BANK1, BDNF, BHLHE40, BHLHE41, BMP4, BTG2, C6orf141, CALB2, CAMK2D, CAP2, CAPRIN2, CASTOR1, CAVIN3, CCDC146, CCDC9B,
CCN2, CD22, CD44, CD58, CD59, CD74, CD96, CD99L2, CDC42BPA, CDHR3, CDIN1, CDK6, CEACAM1, CFAP43, CMTM7, CNTNAP3, COL13A1, COL17A1, CPEB2, CRAT, CREB3L3, CTSO, CUEDC1, CYP4F12, CYP4F3,
DCLK1, DCUN1D3, DDIT4L, DENND5B, DNER, DOCK5, DPYSL2, DPYSL3, DRAXIN, DRD1, DUSP4, DYNAP, EFNA5, EFNB2, EHF, EMP1, ENPP1, ENTREP1, EPB41L4A, EPHA4, ERVK13-1, EVA1C, FAM120B, FAS, FBXW7,
FERMT1, FGF9, FLRT3, FRAS1, FRMD3, FRMD4B, GAB2, GABRE, GABRG2, GALNT10, GATA2, GLIS3, GPR15, GRIN2B, HAS2, HES1, HGSNAT, HLA-DPA1, HLA-DRA, HLA-DRB3, HOXB3, HOXB5, HOXB6, HOXB8, HR,
HS3ST3B1, HSD17B3, HTR7, IAH1, IDUA, IFI35, IFIT1, IGFBP3, IGFBP6, IGFL4, INPP4B, ISM1, ITGA3, ITGA9, ITGB4, ITGB8, JAG1, JARID2, JCAD, KCNH8, KHDRBS3, KIAA0040, KIAA0825, KLF4, KLRC3,
KLRC4, KLRC4-KLRK1, KLRK1, KRCC1, KRT10, KRT13, KRT18, KRT20, KRT5, KRT6C, KRT7, KRT80, KRT81, KRTAP3-1, LAMB1, LHFPL2, LHFPL6, LOC100128288, LOC100233156, LOC388022, LOXL2, LRIG1, LRRC41, LRRC69, LYG1,
LYPLAL1, LYZ, MACF1, MAML2, MAP1B, MAP3K5, MCAM, MEIS2, MGAM, MICAL1, MICALL1, MIR1287, MIR1915HG, MIR198, MIR221, MIR29A, MIR31HG, MIR622, MIRLET7A2, MKNK2, MLPH, MMP14, MORC4, MROH6, MSI2,
MSRB3, MSX1, MYOF, NAALADL2, NADSYN1, NEBL, NECTIN3, NECTIN4, NFE2L3, NFKBIA, NHSL1, NMRAL2P, NOSTRIN, NPAS2, NPEPL1, NRBP2, NRG1, NRP2, NT5DC3, NTN4, OAS1, OSBPL3, PAPSS2, PARP3, PARVA,
PC, PCED1A, PDLIM5, PEAK1, PELI2, PER2, PER3, PGM1, PHLDB2, PIGZ, PIK3R1, PIK3R3, PIR, PLAT, PLCD3, PLEC, PLEKHA2, PLEKHB1, PLK2, PLPP3, PMEPA1, POPDC1, PPARG, PPFIBP1, PPIL6,
PPP3CA, PRICKLE1, PRO2012, PTCHD4, PYGB, RAB27B, RAB3B, RABGGTB, RETSAT, RGS5, RHOB, RHOU, RND3, RNF43, ROR1, RRBP1, S100A3, S100A4, SAMD4A, SAMD5, SCN2A, SEC14L2, SEMA3A, SEMA3B, SEMA3C,
SERPINA5, SERPINB5, SERPINB8, SERPINE1, SERPINE2, SESN1, SGK1, SH2D1B, SH3BP4, SH3TC2, SIPA1L2, SKIDA1, SLC16A5, SLC16A6, SLC16A9, SLC1A1, SLC20A1, SLC2A1, SLC2A6, SLC37A2, SLC38A6, SLC43A2, SLC44A5, SLC4A3, SLC66A1LP,
SLC9A2, SLCO3A1, SLIT2, SLK, SMARCA2, SMPX, SNAI2, SNAP25, SNTB1, SOCS6, SOX13, SOX9, SPARC, ST6GALNAC2, ST8SIA6, STK32A, STN1, SULF2, SUSD2, SYDE1, SYT11, TARBP1, TAS2R10, TCF21, TCN2,
TGFB1I1, TGFB2, THBS1, THSD4, TIGAR, TIMM17B, TINAGL1, TM2D2, TM4SF18, TMEM131L, TMEM139, TMEM200A, TNFSF18, TNFSF4, TNFSF9, TNIK, TNS2, TNS3, TNS4, TOM1L2, TP53I3, TP53INP1, TRIB2, TRIM16, TSHZ1,
TSPAN1, UCP2, VEGFD, VIM, VPS13C, VSNL1, ZBED2, ZEB1, ZFP36L1, ZMAT1, ZMAT3, ZNF280D, ZNF385A, ZNF488, ZNF91

Down-regulated or lower (233):
ACP7, ACSM3, ADAP1, ADM, AFF4, AGL, ALDH1L2, ALOXE3, ANK3, ANKRD22, ANKRD29, ANO5, ANP32E, AP1M2, ARAF, ARG2, ARHGAP19-SLIT1, ARID5B, ASNS, ATP2C2, ATP8B1, BMI1, BRCA1, BSPRY, C1orf210,
CALCRL, CARNMT1, CAV1, CAV2, CDA, CDC25C, CDC45, CDH1, CDK8, CDS1, CEP135, CHAC1, CHN1, CIB2, CLDN4, CLDN7, COL12A1, COMMD3, COMMD8, CORO1A, CPM, CRYBG1, CSTA, CXADR, CYB5A,
CYP2C18, CYP2C19, CYP4F11, CYTH4, DDIT3, DEPDC1, DHFR, DPH6, DPP4, DSC3, DUSP5, E2F8, EFNA3, EGR1, ELFN2, EPAS1, EPB41, EPCAM, EPHA1, ERBB3, ESRP1, ETFDH, ETNK2, ETV1, FAM161A,
FHIP1A, FLNC, FRRS1, FSD1, FXYD3, FYN, G2E3, GALNT3, GAS6, GCA, GK, GRHL2, H2AC13, H2AC15, H2BC13, H4C2, H4C4, HDAC5, HMMR, HNF1B, HSD17B6, HSH2D, ID2, IL18, KRTCAP3,
KSR2, LAD1, LCP1, LIFR, LIMA1, LIPG, LOC100508226, LOC285847, LYPD6B, MACC1, MAGI1, MAL2, MAOB, MAP2, MAP7, MARVELD3, MBOAT1, MCM2, MEF2C, MFGE8, MKX, MLLT3, MNS1, MPP7, MPZL3,
MT1F, MTHFD1, MTNR1A, MYB, MYH15, MYO10, NAB2, NFATC2, NFIA, NFIB, NPW, NR5A2, NRARP, NXPH4, ODAD2, OR51B2, OVOL1, P2RX7, PALLD, PAM, PARP2, PATJ, PAX9, PBX1, PCK2,
PDGFC, PLA2G10, PLA2G4A, PLS1, PLTP, POLA1, POLE2, PON3, PPM1N, PRAF2, PRIM1, PRSS8, PTGS2, PTPN13, PXK, RAB19, RAB25, RAC2, RADX, RAET1E, RFC5, RFLNB, RGS2, RHOBTB3, RNF128,
RNF141, RPS6KA5, RUNDC3B, S100A14, SACK1B, SCML1, SCNN1A, SEC31A, SELENOP, SERPING1, SGK3, SKA1, SKA2, SKAP2, SLC16A10, SLC16A7, SLC1A3, SLC38A3, SLC38A5, SLC6A20, SLC7A8, SP4, SPP1, SPTSSB, SQLE,
SSBP2, ST14, STK39, SWAP70, TAF5, TANK, TBC1D19, TES, TFDP2, TGFB1, TLCD4, TLR6, TMEM107, TMEM144, TRIB3, TRIM38, TSPAN18, TTK, ULBP1, UNC13A, VDR, WASHC3, YPEL3, ZCRB1, ZFP14,
ZFP30, ZNF204P, ZNF234, ZNF266, ZNF280A, ZNF566, ZNF614, ZNF701

Gene set: CDK8 knockdown human GSE38061 sample 1937
Study: GSE38061
